Organism: Mus musculus
Source: Enrichr library SysMyo Muscle Gene Sets
Set type: genes differentially expressed in disease samples or models against controls
Resource: http://sys-myo.rhcloud.com/

Down-regulated or lower (116):
1700001O22Rik, 2310040G07Rik, 2810414N06Rik, 9530018H14Rik, Adam9, Adi1, Ank, Arhgap20, Arhgap5, As3mt, Asb4, B3galt1, BC052040, Bcl2, Bmi1, C330018D20Rik, Ccdc146, Cd24a, Celsr2, Ces1d, Ciao2b, Cnep1r1, Dach2, Dapp1, Dcun1d4,
Dcun1d5, Dlg1, E230013L22Rik, E2f3, Eepd1, Efcab14, Egf, Epha7, Fam174a, Fbxl4, Fbxo32, Fgf2, Gca, H2bc6, H4c9, Heatr5a, Hnmt, Homer2, Il12a, Itga4, Itpr1, Kcnab1, Kcnma1, Lgalsl, Lgr4,
Lsm14a, Mex3c, Mgst1, Nat1, Nedd1, Nherf4, Ntmt2, Nudcd1, Nudt11, Otub2, Pde8a, Pdk1, Pgcka1, Phex, Phf7, Pias2, Pkn2, Pla2g7, Plekha3, Ppat, Ppp1r1a, Pygo1, Rab20, Rasd2, Rrm2b,
Sdhaf3, Senp6, Shisa3, Slc15a5, Slc18a2, Slc35f5, Slc35g1, Slc40a1, Slc4a4, Slc6a9, Sms, Snph, Sos2, Sppl2a, Tab2, Tbc1d1, Tbc1d12, Tex2, Tmem100, Tmem170b, Tmem266, Tpx2, Trappc2b, Trappc8, Tsga10,
Ubl3, Uevld, Usf3, Usp34, Vps54, Wnk3, Yaf2, Zbtb38, Zfp180, Zfp367, Zfp386, Zfp51, Zfp532, Zfp654, Zfp788, Zfp91

Set: MGS1356 Murine male age12wk tib anterior day21 post cardiotoxin injection v day0 GSE45577
Study: GSE45577
